CPC014 MCF7 24H-l-6307-10.0
Homo sapiens, Enrichr library LINCS L1000 Chem Pert

Set type: genes differentially expressed after treatment with a drug or compound
Resource: https://clue.io/

Up-regulated or higher (124):
- AASS (aminoadipate-semialdehyde synthase)
- AKAP13 (A-kinase anchoring protein 13)
- AOX1 (aldehyde oxidase 1)
- ARID4B (AT-rich interaction domain 4B)
- CALD1 (caldesmon 1)
- CAPN10 (calpain 10)
- CCL17 (C-C motif chemokine ligand 17)
- CDC14A (cell division cycle 14A)
- CDC42EP4 (CDC42 effector protein 4)
- CEP76 (centrosomal protein 76)
- CFAP68 (cilia and flagella associated protein 68)
- CLCNKB (chloride voltage-gated channel Kb)
- COCH (cochlin)
- COL4A3 (collagen type IV alpha 3 chain)
- COMMD8 (COMM domain containing 8)
- COPS7B (COP9 signalosome subunit 7B)
- COPS8 (COP9 signalosome subunit 8)
- CTBP2 (C-terminal binding protein 2)
- CUL4B (cullin 4B)
- CXCR5 (C-X-C motif chemokine receptor 5)
- CYP2E1 (cytochrome P450 family 2 subfamily E member 1)
- DNMT1 (DNA methyltransferase 1)
- DOCK6 (dedicator of cytokinesis 6)
- DTNA (dystrobrevin alpha)
- DTX2 (deltex E3 ubiquitin ligase 2)
- ERBIN (erbb2 interacting protein)
- ETF1 (eukaryotic translation termination factor 1)
- FAM234B (family with sequence similarity 234 member B)
- GOLGA2 (golgin A2)
- GPATCH8 (G-patch domain containing 8)
- GSAP (gamma-secretase activating protein)
- HACL2 (2-hydroxyacyl-CoA lyase 2)
- HAVCR1 (hepatitis A virus cellular receptor 1)
- HBB (hemoglobin subunit beta)
- HNRNPA3 (heterogeneous nuclear ribonucleoprotein A3)
- HSPA1L (heat shock protein family A (Hsp70) member 1 like)
- HSPG2 (heparan sulfate proteoglycan 2)
- HTR5A (5-hydroxytryptamine receptor 5A)
- HUNK (hormonally up-regulated Neu-associated kinase)
- HUS1 (HUS1 checkpoint clamp component)
- IBTK (inhibitor of Bruton tyrosine kinase)
- ID4 (inhibitor of DNA binding 4)
- IDH3B (isocitrate dehydrogenase (NAD(+)) 3 non-catalytic subunit beta)
- IFNGR1 (interferon gamma receptor 1)
- IFNW1 (interferon omega 1)
- IFT81 (intraflagellar transport 81)
- IGF1R (insulin like growth factor 1 receptor)
- IGHA1 (immunoglobulin heavy constant alpha 1)
- IGHMBP2 (immunoglobulin mu DNA binding protein 2)
- IGKC (immunoglobulin kappa constant)
- IL12A (interleukin 12A)
- IL22RA1 (interleukin 22 receptor subunit alpha 1)
- IMPG1 (interphotoreceptor matrix proteoglycan 1)
- INF2 (inverted formin 2)
- ING1 (inhibitor of growth family member 1)
- INO80B (INO80 complex subunit B)
- INVS (inversin)
- ITGA2B (integrin subunit alpha 2b)
- ITPR1 (inositol 1,4,5-trisphosphate receptor type 1)
- JUN (Jun proto-oncogene, AP-1 transcription factor subunit)
- KCNA3 (potassium voltage-gated channel subfamily A member 3)
- KCND3 (potassium voltage-gated channel subfamily D member 3)
- KDM4A (lysine demethylase 4A)
- LAMP2 (lysosome associated membrane protein 2)
- LDLRAP1 (low density lipoprotein receptor adaptor protein 1)
- LMO4 (LIM domain only 4)
- LMX1B (LIM homeobox transcription factor 1 beta)
- LOX (lysyl oxidase)
- MAP4K5 (mitogen-activated protein kinase kinase kinase kinase 5)
- MLN (motilin)
- MPP3 (MAGUK p55 scaffold protein 3)
- NCK1 (NCK adaptor protein 1)
- NEU2 (neuraminidase 2)
- NOS2 (nitric oxide synthase 2)
- NOTCH2 (notch receptor 2)
- NPM1 (nucleophosmin 1)
- NPR1 (natriuretic peptide receptor 1)
- NR0B2 (nuclear receptor subfamily 0 group B member 2)
- NR4A2 (nuclear receptor subfamily 4 group A member 2)
- NRP1 (neuropilin 1)
- OCEL1 (occludin/ELL domain containing 1)
- OPRPN (opiorphin prepropeptide)
- PATJ (PATJ crumbs cell polarity complex component)
- PCNA (proliferating cell nuclear antigen)
- PDE4DIP (phosphodiesterase 4D interacting protein)
- PIGF (phosphatidylinositol glycan anchor biosynthesis class F)
- PIP (prolactin induced protein)
- PIP4K2A (phosphatidylinositol-5-phosphate 4-kinase type 2 alpha)
- PLCE1 (phospholipase C epsilon 1)
- PLXNB2 (plexin B2)
- PNP (purine nucleoside phosphorylase)
- PPFIBP2 (PPFIB scaffold protein 2)
- PPIA (peptidylprolyl isomerase A)
- PPP1R9A (protein phosphatase 1 regulatory subunit 9A)
- PRAMEF11 (PRAME family member 11)
- PRPF18 (pre-mRNA processing factor 18)
- PRPH (peripherin)
- PRR14 (proline rich 14)
- PTMA (prothymosin alpha)
- PTPN21 (protein tyrosine phosphatase non-receptor type 21)
- PTPRJ (protein tyrosine phosphatase receptor type J)
- PWP1 (PWP1 homolog, endonuclein)
- RAB3GAP1 (RAB3 GTPase activating protein catalytic subunit 1)
- RTN3 (reticulon 3)
- SFRP1 (secreted frizzled related protein 1)
- SULT1E1 (sulfotransferase family 1E member 1)
- SYNRG (synergin gamma)
- TALDO1 (transaldolase 1)
- TANC2 (tetratricopeptide repeat, ankyrin repeat and coiled-coil containing 2)
- TBC1D1 (TBC1 domain family member 1)
- TCEAL4 (transcription elongation factor A like 4)
- TCF12 (transcription factor 12)
- TGFB2 (transforming growth factor beta 2)
- TM4SF1 (transmembrane 4 L six family member 1)
- TM9SF1 (transmembrane 9 superfamily member 1)
- ULK2 (unc-51 like autophagy activating kinase 2)
- WASHC4 (WASH complex subunit 4)
- XBP1 (X-box binding protein 1)
- ZNF329 (zinc finger protein 329)
- ZSCAN32 (zinc finger and SCAN domain containing 32)
- ZWILCH (zwilch kinetochore protein)
- ZWINT (ZW10 interacting kinetochore protein)
- ZXDB (zinc finger X-linked duplicated B)
- ZXDC (ZXD family zinc finger C)

Down-regulated or lower (88):
- ABHD2 (abhydrolase domain containing 2, acylglycerol lipase)
- ABHD5 (abhydrolase domain containing 5, lysophosphatidic acid acyltransferase)
- ACTN4 (actinin alpha 4)
- ADGRB3 (adhesion G protein-coupled receptor B3)
- ADM (adrenomedullin)
- AKAP13 (A-kinase anchoring protein 13)
- ALOX15B (arachidonate 15-lipoxygenase type B)
- AMZ2 (archaelysin family metallopeptidase 2)
- ANKRD36BP2 (ankyrin repeat domain 36B pseudogene 2)
- AP3S2 (adaptor related protein complex 3 subunit sigma 2)
- APBA2 (amyloid beta precursor protein binding family A member 2)
- APBB2 (amyloid beta precursor protein binding family B member 2)
- APEH (acylaminoacyl-peptide hydrolase)
- ARFIP2 (ARF interacting protein 2)
- ARRB2 (arrestin beta 2)
- ASMT (acetylserotonin O-methyltransferase)
- ATP6V1D (ATPase H+ transporting V1 subunit D)
- ATXN7L1 (ataxin 7 like 1)
- BABAM2 (BRISC and BRCA1 A complex member 2)
- BECN1 (beclin 1)
- BID (BH3 interacting domain death agonist)
- BNC2 (basonuclin zinc finger protein 2)
- BTC (betacellulin)
- BTG3 (BTG anti-proliferation factor 3)
- CAPN3 (calpain 3)
- CAPN6 (calpain 6)
- CAPRIN1 (cell cycle associated protein 1)
- CASKIN2 (CASK interacting protein 2)
- CASP2 (caspase 2)
- CCL18 (C-C motif chemokine ligand 18)
- CCL5 (C-C motif chemokine ligand 5)
- CD7 (CD7 molecule)
- CD86 (CD86 molecule)
- CDKN1C (cyclin dependent kinase inhibitor 1C)
- CELA2B (chymotrypsin like elastase 2B)
- CENPN (centromere protein N)
- CEP135 (centrosomal protein 135)
- CETN3 (centrin 3)
- CGREF1 (cell growth regulator with EF-hand domain 1)
- CIAO3 (cytosolic iron-sulfur assembly component 3)
- CNOT4 (CCR4-NOT transcription complex subunit 4)
- COASY (Coenzyme A synthase)
- COG7 (component of oligomeric golgi complex 7)
- DAXX (death domain associated protein)
- DENND3 (DENN domain containing 3)
- DENR (density regulated re-initiation and release factor)
- DHRS7B (dehydrogenase/reductase 7B)
- DKC1 (dyskerin pseudouridine synthase 1)
- DSP (desmoplakin)
- DTX3 (deltex E3 ubiquitin ligase 3)
- DVL2 (dishevelled segment polarity protein 2)
- EFCAB14 (EF-hand calcium binding domain 14)
- EHMT1 (euchromatic histone lysine methyltransferase 1)
- ELK4 (ETS transcription factor ELK4)
- ESRRA (estrogen related receptor alpha)
- ESS2 (ess-2 spliceosome associated protein)
- FAM193A (family with sequence similarity 193 member A)
- FBXW7 (F-box and WD repeat domain containing 7)
- FEZ2 (fasciculation and elongation protein zeta 2)
- FKBP15 (FKBP prolyl isomerase family member 15)
- FLNB (filamin B)
- FN1 (fibronectin 1)
- FXR1 (FMR1 autosomal homolog 1)
- G3BP2 (G3BP stress granule assembly factor 2)
- GAPDH (glyceraldehyde-3-phosphate dehydrogenase)
- GATA3 (GATA binding protein 3)
- GFER (growth factor, augmenter of liver regeneration)
- GFI1B (growth factor independent 1B transcriptional repressor)
- GGTLC2 (gamma-glutamyltransferase light chain 2)
- GHRHR (growth hormone releasing hormone receptor)
- GOLPH3L (golgi phosphoprotein 3 like)
- GPATCH8 (G-patch domain containing 8)
- HADHB (hydroxyacyl-CoA dehydrogenase trifunctional multienzyme complex subunit beta)
- HAND2 (heart and neural crest derivatives expressed 2)
- HCG4 (HLA complex group 4)
- KIAA0753 (KIAA0753)
- KIFBP (kinesin family binding protein)
- LBR (lamin B receptor)
- NUSAP1 (nucleolar and spindle associated protein 1)
- PIK3R3 (phosphoinositide-3-kinase regulatory subunit 3)
- PRR7 (proline rich 7, synaptic)
- QTMAN (queuosine-tRNA mannosyltransferase)
- RPS6KA1 (ribosomal protein S6 kinase A1)
- SINHCAF (SIN3-HDAC complex associated factor)
- SKIC2 (SKI2 subunit of superkiller complex)
- STAT5B (signal transducer and activator of transcription 5B)
- STXBP2 (syntaxin binding protein 2)
- XPNPEP3 (X-prolyl aminopeptidase 3)
